Gene set: Ethanol-3000 mg/kg in Saline-Rat-Liver-1d
Species: Rattus norvegicus
Database: Enrichr library DrugMatrix
Set type: genes differentially expressed in rat or human cells and tissues after a compound
Resource: https://ntp.niehs.nih.gov/drugmatrix/

Up-regulated or higher (343):
Csrp1 Sptbn1 Mrps33 HSD3B Atp5pb Psmb3 Dhrs3 Depp1 Dlc1 Ncln Cd302 Gpha2 Cdip1 Nedd4 Rnd2 Map2k5 Ccl6 Usp18 C1qc Hadh P4hb Pttg1ip Tagln2 Tmem14c Echs1
Hspa8 Fbxw5 Ctdsp1 Serpina10 Slco2b1 LOC100125365 Slc25a30 Uqcrc2 Cnppd1 Arhgef7 Isca2 Tst C5h1orf50 Ahcy Ypel3 Apcs Lgals3bp Ldha Cisd3 Furin LOC120101643 Msmo1 Rmi1 Pts Npc2
Tmem256 Aldh3a2 Aif1 Cox5a Alcam Snx3 Mbd3 Rab11a Dmgdh Mgst1 Cavin2 Lamp2 Ndufs7 Cpq Cxcl12 St3gal6 Irf7 Ubqln1 Slc66a2 Tnfsf12 Tprg1l Uso1 Srd5a1 Plec Tln2
Glmp Acadvl Hao2 Hacl1 Taldo1 Klf9 Abhd14b RGD1309362 Aox1 Hsd17b2 Kynu Mrpl9 Tmem50a Akap4 Slc10a1 Stard10 Ier2 Sdf2l1 Zfand6 Eci3 Fbxo7 Ceacam9 Masp2 Foxa2 Acta2
Cdh1 Myh9 Adtrp Vdac3 Erlin1 Clec4f Naxe Cd74 Prdx4 Cyp2f4 Pnp Zfp36l1 Col18a1 Mrpl14 Nme3 Rhog Serpina3n Cxcl9 Rnf10 Acox2 Eef2 Mrps35 Rai14 Rmnd5a Rfc1
Vps51 Cpt1a Pmvk Adh1c Cavin3 Reep6 C18h18orf32 Retsat Wdr83os Irf2bpl C3 Man2c1 Hsd3b7 Anapc2 Cp Cmpk1 Palmd Ak3 Enpep Klkb1 Cdc42 Pon1 Cpb2 Gabarap Mrps5
Ammecr1l Plk2 Cnpy3 Cdo1 Helz2 Pfdn1 Hectd1 Pyroxd2 Ndufa3 C1qb Macrod1 Bmp1 Sult2a1 Serpina3c Akap8l C4bpa Smpd1 Canx Puf60 Ddc Shmt2 Babam2 Gadd45a Slc7a12 Tln1
Rab29 Fabp7 Apoa5 Abhd2 Tnf Mpp1 Smim14 Nfib Psmb7 Ephx1 Selenof Fads1 Coa5 Ebp Slc6a13 Pgap6 Slc22a1 Pck1 LOC679725 G6pc1 Cuta Lypla2 Baat Fth1 Calm2
Serping1 Abcc2 Acsl1 Emc3 Pgls Tyrobp Rrp7a Dusp3 Gckr Arap1 Tmt1a Akap6 Cyp2c11 Pccb Sdc2 Ube2l6 Net1 Cdh17 Sigmar1 Reln Serpina3m Rnf19a Cyp4f6 Kcna2 Cyp2a2
Ltbp4 Urah Nsdhl Wbp1l Nit1 Plcg1 Idi1 Rbm8a Eif4ebp1 Lrp1 Akr1a1 Oas1k Akr7a3 Slc22a7 Zbtb7a Atp5mc3 Gsta2 Osgin1 RGD1565157 Ccdc126 Rarres2 Ctsf Ap2m1 Lage3 Vtn
Acadl Tmem53 Ddx24 Sdhb Ugdh Ndufb11 Srrm2 LOC100910973 Slc38a3 Apoa2 C1qa Inpp5b Papss2 Enpp2 Med1 Cideb Serpind1 Dus1l Epcam Mgat4b Comt Prodh2 Abcc6 Tmem205 Upb1
Dram2 Wbp2 Pgam1 Nr1h4 Acss2 Arg1 Sec11a Stac3 Pdia5 Perp Ftcd Copz1 Gstt3 Immt Use1 Cpn1 Dpp4 Vkorc1 Mvk Lcat Abcb11 Pigr Itih4 Cyp2c6 Znrf1
Itm2c Hoga1 Slc34a2 Txn1 Apoc1 Ldhal1 Ube2b Pabir1 Scarb1 Strn4 Lamp1 Txndc15 Rab17 Cyp1a1 Hcfc1r1 Acads Gne Serpini2 Fcna F5 Rcl1 Rpl10 Serpina11 Nf1 Stat2
Clk4 Itih3 Azgp1 Sumo3 Trappc1 Setd1a Selenop Srsf5 Cyb5a Dnase1l3 Xpo7 Ghdc C13h1orf115 Atp5mc2 Asic3 Slc22a18 Tcp1 Stmp1

Down-regulated or lower (257):
A2m, Aadac, Aadat, Acaa1b, Acaa2, Acyp1, Adi1, Adora3, Agxt2, Ak2, Akr1c14, Akr1d1, Alad, Alas2, Alb, Aldh6a1, Amfr, Ang, Ankrd13c, Apoa1, Apoe, Aqp5, Araf, Arf4, Arhgef28,
As3mt, Tat, Atp5f1a, Atp5f1c, Atp5mc1, Atp5mf, Atp5po, Atp6v0b, Avpr1a, Bcap31, Bkgd, Btf3, C2, C4bpb, C9, Ca3, Ccz1, Cdv3l1, Cela1, Ces1c, Cfi, Chchd3, Chst10, Churc1, Clpx,
Clta, Cmbl, Cope, Cops9, Cox7a2l, Cox7b, Crot, Cth, Cycs, Cyp1a2, Cyp2c22, Cyp2e1, Cyp3a18, Cyp7a1, Dapk1, Decr1, Dgat1, Dgat2, Dnajc3, Dpyd, Dusp7, Dync1i2, Ehhadh, Eif3h, Eif4a1,
Emc2, Ephx2, Faap24, Fabp1, Fahd1, Fam98a, Fbp1, Fetub, Fh, Fmo5, Fst, G0s2, Gbe1, Gc, Gclc, Gdi2, Gk, Glod5, Glul, Glyatl2, Gnmt, Gnpnat1, Gpm6a, Grhpr, Gsr,
Gsta3, Gtf2b, Gucy1b2, Haao, Hadhb, Havcr1, Hibadh, Hmga2, Hmgn1, Hnrnpk, Hnrnpm, Hp, Hrg, Hsbp1, Hspa5, Hspb8, Hspe1, Ibsp, Inhbe, Insig2, Itpa, Kdelr2, Kmt2b, Lamtor2, LOC685548,
Mag, Mal2, Manf, Marveld1, Mdh2, Me1, Mfn2, Mrpl16, Mrpl53, Mrps7, Mxd4, Ndufa5, Ndufb7, Ndufb8, Ndufv2, Nifk, Nipsnap1, Nit2, Nlgn2, Nme2, Npm1, Nptxr, Nqo1, Nupr1, Pacc1,
Pah, Park7, Pcbp1, Pdcd6ip, Pdia3, Pdlim1, Pecr, Pfdn5, Pgk1, Phb2, Pon2, Popdc2, Ppa1, Ppcs, Ppp1r3c, Prdx1, Prelid1, Prodh1, Prph, Psma1, Psma4, Psma6, Psmb4, Psmc1, Psmd6,
Pxmp2, Rab5if, Rad23b, Ran, Rbis, RGD1563521, Rida, Rnase4, Rnf139, Rpl10a, Rpl21, Rpl23, Rpl32, Rpl35a, Rpl39, Rpl6, Rps10, Rps11, Rps15, Rps17, Rps19, Rps20, Rps3a, Rps5, Rps6,
Rps7-ps20, Rps8, Rsl1d1, RT1-Da, Rtcb, Scn4a, Scp2, Sdhd, Sec22b, Sec23b, Sephs2, Serp1, Sert1, Slc26a8, Slc38a2, Smad5, Snrnp25, Snrpel1, Sod1, Stt3b, Sub1, Sult1a1, Sult1e1, Swi5, Tacr1,
Tars1, Tbca, Tceal8, Tfrc, Tgoln2, Timcc, Timm10, Timm23, Timm8a1, Tm4sf4, Tm9sf2, Tmed2, Tmed7, Tmed9, Tpt1, Tram1, Trap1, Trappc13, Tsc22d1, Tsku, Tubb4b, Uba2, Ubl3, Ugp2, Ugt2b15,
Uqcrh, Urod, Vim, Wfdc2, Yrdc, Zc3h15-ps3, Zfp354a
